Organism: Mus musculus (genes given as human orthologs)
Source: ChEA3 benchmark signatures
Content: genes that go down after a single transcription factor is knocked out, knocked down or overexpressed (GEO study)

Genes (312):
AAMP, ABCC3, ABHD12, ACADVL, ACO2, ACOD1, ACTR2, ADAM17, ADAM8, ADGRE1, AHSA1, AKR1A1, ALDOA, ALOX5AP, ANXA4, AP2M1, AP2S1, APLP2, APOBEC1, ARF1, ARHGDIA, ARHGDIB, ARL6IP1, ARPC1B, ARPC3,
ARRB2, ATP5F1B, ATP5MC1, ATP5MC2, ATP6V0B, ATP6V0D1, ATP6V1C1, ATP6V1F, ATP6V1G1, AURKAIP1, BAX, BLVRA, BLVRB, BROX, BSG, BST2, C1QA, C1QB, C1QC, C3AR1, C5AR1, CAPG, CAPNS1, CAPZB, CCT7,
CD14, CD300A, CD52, CD68, CD72, CD74, CD9, CERK, CFP, CKB, CLEC7A, CLIC1, COA3, COPE, CORO1B, COX7A2L, CSDE1, CSF3R, CSNK2B, CST3, CTSA, CTSB, CTSD, CTSH, CTSZ,
CXCL16, CXCL9, CYB5R1, CYBA, CYBB, DAZAP2, DDIT3, DDX3X, DHRS3, DYNC1H1, EBP, ECH1, ECHS1, EEF1A1, EEF1G, EEF2, EIF3D, EIF3H, EIF3K, EIF4A1, EIF4A3, EMP3, ERP29, ESD, ESYT1,
ETFB, EVI2A, EVL, FAM20C, FAU, FCER1G, FCGR3A, FIS1, FKBP2, FTH1, FXYD5, GABARAP, GABARAPL1, GABARAPL2, GAPDH, GAS6, GBP2, GDF3, GET3, GLMP, GLRX, GM2A, GOT1, GPNMB, GPX4,
GUSB, H2BC13, H3-3A, HACD4, HEXA, HIGD2A, HMGCL, HMOX1, HNRNPF, HPGDS, HSP90AB1, HVCN1, IFI30, IFITM2, IFITM3, IFNGR1, IL18BP, IL5, ILK, ITGB2, LAIR1, LAMTOR4, LAPTM4A, LAT2, LDHA,
LGALS1, LGALS3, LGALS3BP, LGMN, LILRB1, LILRB4, LITAF, LPXN, LRP1, LY86, LY9, M6PR, MAN2B1, MCFD2, MESD, MFGE8, MPC1, MS4A7, MSN, MSRB1, MYL6, MYO1F, MYOF, NACA, NAGA,
NCF2, NCF4, NCKAP1L, NDUFA8, NDUFA9, NDUFS3, NDUFS7, NEAT1, NIBAN2, NME2, NPC1, NPC2, OGDH, P2RX4, P4HB, PACS2, PARK7, PCNA, PCYOX1, PIGQ, PKM, PLD3, PLD4, PLIN2, PLTP,
PLXND1, PMP22, POLD4, POMP, PPIA, PPIB, PPP1CA, PPT1, PRCP, PRDX5, PRKAR1A, PRKCD, PSAP, PSMB10, PSMB5, PSMB6, PSMB7, PSMB9, PSMC3, PSMD2, PSMD8, PSME1, PTMA, PTPN6, RAB7A,
RABAC1, RAC2, RACK1, RENBP, RGS10, RNH1, RPL10, RPL10A, RPL11, RPL12, RPL18, RPL19, RPL21, RPL3, RPL4, RPL6, RPL8, RPLP0, RPLP1, RPS14, RPS15, RPS3, RPS5, RPS7, RPS9,
S100A1, SAMHD1, SAT1, SBDS, SCPEP1, SDF4, SDHB, SELENOF, SELPLG, SKAP2, SLAMF8, SLAMF9, SLC11A1, SLC15A3, SLC25A5, SLC29A1, SLC35B1, SLC37A2, SLC48A1, SNRPB, SNRPD2, SPCS2, SQSTM1, SRI, SRSF5,
STAB1, STING1, STX4, TALDO1, TAPBP, TBXAS1, TCN2, TECR, TIMM13, TIMM23, TMBIM4, TMBIM6, TMEM106A, TMEM140, TMEM14C, TMEM176B, TMEM205, TMEM37, TMEM50B, TNFSF13, TPI1, TREM2, TRPV2, TSPAN4, UBA1,
UCP2, UGT1A10, USE1, VAMP8, VCP, VDAC2, VPS26A, VPS28, WDR1, XDH, ZBED5, ZBP1

Experiment: VDR KO MOUSE GSE2421 CREEDSID GENE 1151 DOWN
